Set: SA-1921996
Species: Homo sapiens
Database: Enrichr library LINCS L1000 Chem Pert Consensus Sigs
Set type: genes differentially expressed after treatment with a drug or compound
Resource: https://maayanlab.cloud/sigcom-lincs/#/Download

Up-regulated or higher (248):
A2M, ACTA2, ADAM9, ADAMDEC1, ADGRF5, ADGRG2, ADH1B, ADIPOQ, ADIRF, AKAP12, ALDH1A1, AMOTL2, ANGPTL2, ANP32E, ANXA1, AOC3, APOD, ARG2, ARHGAP15, ARHGEF40, ARNT2, ASPN, ATP5ME, ATP6V0E2, BBX,
BEX3, BIRC2, BMP4, BPIFA1, BRD4, C1QA, CA4, CAMK2B, CAPN6, CAVIN1, CCNB2, CD163, CDC25B, CENPU, CHEK1, CHRDL1, CHST12, CITED1, CLEC2B, CLEC3B, CLU, COL2A1, COL9A2, COL9A3, COLGALT2,
CRABP1, CRTAC1, CSRP1, CSTA, CXCL12, CXCL14, CYP1B1, CYP4B1, CYP51A1, DEFB1, DEGS1, DEK, DENND1B, DES, DKK1, DLC1, DLK1, DUOX2, EDN3, ELOVL6, EMX2, ENPP1, EPCAM, EPS8, ERLIN1,
EXPH5, EYA1, FABP4, FABP6, FAM171A1, FCGBP, FGF9, FGFR1, FGG, FNBP1, FXYD1, FZD10, GABRP, GAL3ST1, GIMAP6, GNAS, GOLGA8H, GPX3, GREB1, GTPBP8, HAMP, HMGCS1, HMGN2, HOMER1, ID1,
IGFBP6, IL13RA2, ITGA7, ITGBL1, ITIH5, KCNAB1, KCNJ16, KCNJ2, KCNMA1, KIF5B, KLHL21, KRT15, KRT5, LAPTM4B, LDB3, LPAR1, LSM5, LYN, MAB21L1, MAGED1, MAOA, MATN2, MBNL1, MBP, MFAP4,
MGLL, MGP, MMP7, MORF4L1, MSMB, MT1X, MTUS1, MUC4, MXRA7, MYLIP, MYOC, NACAD, NAP1L1, NBEA, NCAM1, NCAPG, NFE2L1, NFIB, NKG7, NSDHL, NTRK2, NUCB2, NUCKS1, NUPR1, OGN,
OLFM4, OPHN1, ORAI3, OXTR, PAK1IP1, PARP2, PCDH9, PCOLCE2, PCP4, PDGFRL, PDPK1, PDZD8, PEG3, PHC2, PLA1A, PLD3, PLN, PLPP3, PMP22, PNMA8A, PPM1B, PRKAR1A, PROM1, PRSS8, PTGDS,
PTGIS, PTN, PTP4A2, PTPRN2, RELN, RGS5, RNASE1, RNF43, RPS4Y1, RRBP1, RTN1, S100A8, SCGB2A1, SCN3A, SERPINA3, SFRP1, SLC47A1, SLC6A8, SLCO4C1, SMARCA2, SMURF2, SOBP, SOX11, SPAG16, SPARC,
SPARCL1, SPOCK1, SRPX, STAB1, STAT3, STC2, STK39, STXBP2, SYNM, SYT1, TACC1, TACC2, TAGLN3, TAOK3, TCEAL4, TESC, TFDP2, TG, TGFA, TIMM22, TIMP1, TIMP3, TM9SF3, TMCC1, TMX4,
TNFSF10, TNS1, TPO, TPSAB1, TPSB2, TRIM8, TSHR, TSPAN9, TSPYL5, TUBA1A, TXLNA, TXNIP, U2SURP, UBB, USP22, VTCN1, VWF, XPNPEP1, XPOT, ZBTB16, ZEB1, ZNF148, ZNF274

Down-regulated or lower (243):
ACTB, ADA, ADAM10, ADAM12, AGT, AIDA, AKR1C3, ALDH1A2, ALOX5, AMACR, AMIGO2, ANXA6, AP1S1, ARAP2, ATF3, B3GNT2, BAALC, BANK1, BAX, BIK, C1QBP, C1QTNF3, CA2, CACNA1D, CAPN2,
CARHSP1, CASK, CCL20, CD1C, CD52, CD59, CD83, CDC20, CDC37, CDH11, CDK14, CDKN2A, CGA, CHL1, CHN1, CHST15, CITED2, CLCN3, CLDN15, CLNS1A, CNOT8, COL10A1, CPT1A, CRIP1, CSTB,
CTSS, CTSV, CTSZ, CWC25, CXCL5, CXCL8, CYB561, CYC1, CYFIP1, DAPK1, DHRS2, DLST, DLX2, DMTF1, DNAJC12, DUSP2, EDNRB, EGR3, EIF2S3, EVI2A, EXTL2, FDX1, FGD6, FOS, FOSB,
FPGS, FZD5, GAB2, GALNT3, GALNT7, GAS1, GASK1B, GATA6, GATM, GJA1, GPX1, GREM1, GRPEL1, GSTA4, GYPC, HEPH, HLA-DMA, HLA-DQA1, HMG20B, HMGCS2, HNMT, HNRNPF, HOXB7, HOXC6, HP,
HSPA2, ICAM1, IFI30, IFRD2, IGSF6, IL15, IMPA2, INHBA, ITGA6, ITPRID2, JUP, LAGE3, LMO4, LRRC32, MAFB, MAGEA1, MAGEA12, MAGEA3, MAGEA6, MAP7, MEX3D, MFHAS1, MFN1, MID1IP1, MMD,
MMP11, MMP12, MPC2, MYO5C, NAB1, NARS2, NAT1, NCK1, NDNF, NFKBIA, NKTR, NLK, NMD3, NR4A2, NSA2, NT5DC2, NTS, NUDT9, OGT, ORMDL2, OXA1L, PAWR, PAXBP1, PFKM, PLSCR3,
POLR1C, PON2, POP5, POPDC3, POU4F1, PPFIA1, PPP1R14B, PRDX2, PRKCD, PRKD1, PSD3, PSMD10, PTPN13, QPCT, RAB20, RAB32, RAB5C, RANBP9, RAPGEF4, RASIP1, RBBP4, RBM15B, RBM39, REEP5, RGL2,
RHOA, RHOB, RNF167, ROGDI, RPRD1A, RSRP1, S100P, SATB2, SCAND1, SCP2, SELENOP, SELENOT, SERPINB2, SGPP1, SIK1, SKAP2, SLC19A2, SLC1A1, SLC2A10, SLC39A6, SLC44A4, SLC4A4, SPINK1, SPON1, SPR,
SRSF1, ST6GAL1, STUB1, SULF1, TACSTD2, TAF10, TARDBP, TBC1D9, TCIM, TFF1, TGIF1, THY1, TKTL1, TMEM126B, TMPRSS4, TNC, TNFAIP1, TNFAIP2, TNFAIP6, TOM1L1, TPBG, TPD52, TPM4, TRAF4, TSPAN1,
TSPAN13, TSPAN3, TSPAN6, TSPAN8, TXNDC9, UBE2H, UBE3C, UCP2, UGT2B28, UQCRC1, VCAM1, WLS, WNT2, WNT5A, ZBTB1, ZCCHC14, ZDHHC6, ZMAT3
